Liver RNA M2 Module (Blue) PMID26900923
Homo sapiens, Enrichr library HDSigDB Human 2021

Study: PMID:26900923
Set type: gene signatures collected for Huntington's disease research
Resource: https://www.hdinhd.org/

Genes (592):
ABCB1, ABCC4, ABHD2, ABL1, ACER2, ACKR5, ACTN4, ACTR3B, ADA, ADAM12, ADAM19, ADAMTS1, ADAMTS12, ADD3, ADGRA2, ADGRF5, ADGRG1, ADGRG3, ADGRG6, ADGRL4, AFAP1L1, AGPAT4, AGTRAP, AKAP12, AKR1B10,
AKR1B15, AKT3, ALPK2, AMOTL1, AMPD3, ANGPT2, ANKFY1, ANKRD29, ANXA11, ANXA3, APP, AQP1, ARAP3, ARHGAP23, ARHGAP31, ARHGAP33, ARHGEF10, ARHGEF15, ARHGEF17, ARK2C, ARMCX1, ARMCX6, ARRB1, ASAH2, ASB4,
ATP2B4, B3GNT3, B4GALT4, BACE2, BCL2, BCL2L11, BCL6B, BEND4, BMP10, BMP2, BMP6, BTBD3, BTNL9, C1QTNF1, CALCRL, CAPN5, CAV2, CAVIN2, CBFA2T3, CCDC80, CCDC88C, CCN4, CCND2, CCRL2, CD300LG,
CD38, CD55, CD93, CDC14A, CDC42EP2, CDH13, CDH4, CDH5, CDR2L, CEMIP2, CERK, CHMP4C, CHST14, CHST15, CHST2, CHST7, CLDN5, CLEC14A, CLEC1A, CLEC4G, CLIC4, CMTM3, CNR2, CNRIP1, CNTFR,
COL13A1, COL17A1, COL4A1, COL4A2, COL4A4, COLEC10, CORO2B, CPLANE1, CRIM1, CSGALNACT1, CTBP2, CTTNBP2NL, CYB5D1, CYP4B1, CYTH3, CYYR1, DAB2, DAB2IP, DACH1, DCHS1, DDAH2, DDR2, DENND2C, DENND5A, DEUP1,
DIP2A, DIP2B, DISC1, DLL4, DNASE1L3, DOCK9, DOK4, DPYSL3, DSE, DSEL, DUBR, DUSP4, DUSP7, DYSF, EDNRB, EFNB2, EGFL7, EHD3, EIF5A2, ELK3, EMCN, EMILIN1, ENG, ENPEP, ENPP6,
EPB41L2, EPHB4, ERBB2, ERG, ESAM, ESRRB, ETS1, ETS2, ETV1, ETV3, EXOC3L1, F2R, F8, FABP4, FAM117B, FAM124A, FAM167B, FAM171A1, FAM171A2, FAM174B, FAM217B, FAM43A, FAR1, FAT1, FAT4,
FBN1, FBXL18, FBXL7, FBXO10, FCGR2A, FCGR2B, FCGR2C, FEM1C, FGD5, FILIP1, FLT1, FLT4, FMNL2, FMNL3, FRMD4A, FSCN1, FYN, GAB2, GAB4, GATA2, GATA4, GATM, GCOM1, GFOD1, GGTA1,
GIMAP4, GIMAP5, GIMAP6, GIMAP8, GIPC3, GJA1, GJA5, GLG1, GLS, GMPR, GNB4, GPATCH2L, GPIHBP1, GPR137B, GPR4, GRAMD1B, GRAP, GRAPL, GRB10, GUCY1A2, HDAC4, HDAC7, HDGFL3, HECW2, HEG1,
HEPH, HGF, HIC1, HID1, HIVEP3, HK1, HMCN1, HPSE, HSPA12A, HSPA12B, HSPG2, ICA1, ICAM2, IGSF23, IGSF3, IL6ST, INHBB, INPP5A, ITGA6, ITGA9, ITGB3, ITPKB, ITPRIP, ITPRIPL2, JAM2,
JCAD, JDP2, KANK3, KCNB1, KCNJ15, KCNK6, KCNQ1, KCTD10, KCTD12, KDR, KIAA0930, KIF26A, KIF3C, KIT, KITLG, KLF2, KLF4, KLF7, KLHL4, KLHL6, KSR1, LAMA1, LAMA4, LAMA5, LAMB2,
LAYN, LBH, LDB2, LDHB, LHFPL2, LIMCH1, LIX1L, LMCD1, LPCAT1, LRAT, LRRC32, LRRC8B, LRRC8C, LRRK1, LRRK2, LTBP4, MAF, MAML2, MAML3, MAN1C1, MAN2B1, MANSC1, MAP3K3, MAP4K5, MARCKSL1,
MCAM, MECOM, MEF2A, MEF2C, MEIS2, MERTK, MEX3B, MFNG, MICALL2, MLLT10, MLXIP, MMRN2, MRC1, MSRB3, MTMR6, MTSS2, MYCT1, MYLIP, MYO1C, MYO7A, MYOF, MYZAP, NAIP, NAV1, NBEA,
NCOA3, NCOA7, NCSTN, NES, NEXN, NHSL2, NID1, NOD2, NOL4L, NOS3, NOTCH1, NOTCH3, NOTCH4, NOVA2, NPL, NPR1, NPR3, NRARP, NRP2, NTN4, NUMB, NUP214, NXN, NYNRIN, OIT3,
OLFM1, P3H2, PABPC4L, PACS1, PALM2AKAP2, PAQR4, PAQR8, PARD3B, PARP8, PARVB, PCDH12, PCDH17, PCDHB15, PCDHB16, PCDHB5, PCDHGA1, PCDHGA10, PCDHGA3, PCDHGA4, PCDHGA5, PCDHGA6, PCDHGA7, PCDHGB1, PCDHGB2, PCDHGB4,
PCDHGB6, PCDHGC3, PDE10A, PDE1C, PDE2A, PDE3A, PDE7B, PDZD2, PEA15, PEAK1, PEAR1, PECAM1, PEG13, PGM5, PHACTR1, PHACTR2, PLA2R1, PLAGL2, PLAU, PLCB4, PLCL1, PLEKHB2, PLEKHG1, PLPP1, PLPPR5,
PLVAP, PLXDC1, PLXNA1, PLXNA4, PLXNC1, PLXND1, PMP22, PODXL, POLR2M, PPFIA2, PPM1L, PPP1R12B, PPP1R16B, PRCP, PREX2, PRICKLE1, PRICKLE2, PRKCH, PRKCQ, PRKX, PRKY, PRR5L, PRRG1, PTAFR, PTCH2,
PTGIS, PTPN14, PTPRB, PXDN, PYGB, RAB27A, RAB31, RAB6B, RALGDS, RAMP2, RAPGEF3, RAPGEF5, RASAL2, RASGRF2, RASGRP3, RASIP1, RBFOX3, RCAN3, RCN1, RGL1, RGMB, RGS5, RGS7BP, RIPOR1, RIPPLY3,
RNF150, RNF157, ROBO4, RPS6KA2, RPS6KA3, RSPO3, RTL8A, RTL8B, RTL8C, SAMD5, SEMA3F, SEMA4C, SEMA6A, SEMA6D, SEPTIN8, SERINC3, SERPINB6, SGCB, SGK1, SH2B3, SH3RF1, SH3TC1, SH3TC2, SHANK3, SHE,
SHISA9, SHROOM4, SIPA1, SKIL, SLC25A24, SLC26A2, SLC27A6, SLC36A4, SLC43A2, SLC43A3, SLC7A1, SLC9A1, SLC9A9, SLFN12, SLFN12L, SMPDL3A, SNCAIP, SNX12, SOX18, SOX7, SPATA6, SPATS2L, SRGAP1, SRGN, SSPN,
ST6GALNAC3, STAB1, STAB2, STARD8, STON1, STON1-GTF2A1L, STOX2, STXBP1, SYNRG, TACC1, TAL1, TAMALIN, TANC1, TBC1D1, TBX2, TBXA2R, TCAF2, TCAF2C, TCF4, TEAD4, TEK, TFPI, TGFB1, TGFBR3, THBD,
TIAM1, TIE1, TIMP3, TINAGL1, TJP1, TLCD3A, TLN1, TLR4, TMCC2, TMCC3, TMEM106A, TMEM132E, TMEM204, TMEM47, TMEM65, TMEM88, TMOD3, TMPPE, TNFAIP1, TNRC18, TNRC6C, TNS3, TOR1AIP1, TOX2, TP53I11,
TPBGL, TPM4, TRIM35, TRIM56, TRPC3, TSHZ3, TSPAN18, TSPAN2, TSPAN7, TTC28, TTLL7, UBAP2L, UNC5A, UPRT, USH1G, USHBP1, USP12, USP54, VANGL2, VASH1, VAV3, VIPR1, VOPP1, VSIR, VWF,
WASF2, WLS, WNT2, WNT9B, WSCD1, ZBTB4, ZBTB46, ZEB1, ZEB2, ZFTA, ZNF287, ZNF319, ZNF366, ZNF436, ZNF646, ZNFX1, ZSWIM6
